# BRD-K04695623_-666_MCF7_24.0_h_10.0_um

Organism: Homo sapiens
Source: Harmonizome dataset LINCS L1000 CMAP Signatures of Differentially Expressed Genes for Small Molecules
Set type: small molecule perturbation
Association: gene-small molecule associations by differential expression of gene following small molecule perturbation
Measurement: gene expression by L1000 assay

Increased expression (43):
TXNIP, OLFM4, DPT, DDIT4, RNASE1, FCGBP, LPAR6, ARHGEF2, BTG1, RAP1GAP, FXYD5, PHGDH, CYP3A5, GLUL, DUSP4, VSIG4, TSKU, MMP9, SULF1, TFAP2A, ZNF91, SPON2, NUPR1, H2BC21, VEGFA,
CLC, S100A8, MFAP5, ID4, GAGE3, CD163, CPA3, ASNS, ALDOB, TDO2, CHI3L1, 1060P11.3, F13A1, GC, ALB, KRT19, MPO, MAOB

Decreased expression (85):
ACP3, AMD1, ANP32E, AQP3, ARL6IP1, ASCL1, ATAD2, BASP1, BIRC5, BUB1, CANT1, CCNA2, CCNB2, CDK1, CDKN3, CENPA, CEP55, CHEK2, CIT, CKS2, DCPH1, DLGAP5, DNAJA1, EGR3, FANCI,
GJA1, GRB14, HMMR, HSPA4L, IRF8, JPT1, KIF14, KIF20A, KIF23, KIF2C, MAD2L1, MARCKS, MELK, MGLL, MSH6, NCAPG2, NEDD4L, NEFH, NPY1R, NUP62, PAICS, PBK, PCNA, PLK1, PLS1,
POLE2, POLR3G, PPIF, PRC1, PRPF4, PSMG1, RAD54B, RBM47, RDH11, RPS4Y1, RRM1, SC5D, SFN, SHCBP1, SLC39A6, SMS, SPAG1, SPDL1, SQLE, TFF1, TOP2A, TSPYL5, TTK, TUBA4A, TUBB2A,
TUBB3, TUBB4B, TUBB6, TYRP1, UBE2C, UBE2S, UGCG, VRK1, WWTR1, XBP1
